# CPC007 HA1E 24H-BRD-K35920785-10.0

Organism: Homo sapiens
Source: Enrichr library LINCS L1000 Chem Pert
Set type: genes differentially expressed after treatment with a drug or compound
Resource: https://clue.io/

Up-regulated or higher (30):
- ABI2 (abl interactor 2)
- ANKRD12 (ankyrin repeat domain 12)
- API5 (apoptosis inhibitor 5)
- APOA1 (apolipoprotein A1)
- BBS7 (Bardet-Biedl syndrome 7)
- BMP15 (bone morphogenetic protein 15)
- CCDC22 (CCC complex scaffolding subunit CCDC22)
- CD81 (CD81 molecule)
- CDC14B (cell division cycle 14B)
- CDH4 (cadherin 4)
- CTAG2 (cancer/testis antigen 2)
- CYP1A2 (cytochrome P450 family 1 subfamily A member 2)
- ELAVL1 (ELAV like RNA binding protein 1)
- EP300 (EP300 lysine acetyltransferase)
- HCG4B (HLA complex group 4B)
- HUS1 (HUS1 checkpoint clamp component)
- IGFBP1 (insulin like growth factor binding protein 1)
- IL1R1 (interleukin 1 receptor type 1)
- INHBE (inhibin subunit beta E)
- ISL1 (ISL LIM homeobox 1)
- ITCH (itchy E3 ubiquitin protein ligase)
- KRT31 (keratin 31)
- LOC644450
- MBNL2 (muscleblind like splicing regulator 2)
- NUP214 (nucleoporin 214)
- OPLAH (5-oxoprolinase, ATP-hydrolysing)
- PLEKHH3 (pleckstrin homology, MyTH4 and FERM domain containing H3)
- PREPL (prolyl endopeptidase like)
- RAB3GAP2 (RAB3 GTPase activating non-catalytic protein subunit 2)
- SOX4 (SRY-box transcription factor 4)

Down-regulated or lower (36):
- ACTL8 (actin like 8)
- ADCY2 (adenylate cyclase 2)
- ARHGAP12 (Rho GTPase activating protein 12)
- ASPN (asporin)
- ATF4 (activating transcription factor 4)
- ATP6V0C (ATPase H+ transporting V0 subunit c)
- BCAR3 (BCAR3 adaptor protein, NSP family member)
- BCR (BCR activator of RhoGEF and GTPase)
- BFSP2 (beaded filament structural protein 2)
- C6orf62 (chromosome 6 open reading frame 62)
- CALCRL (calcitonin receptor like receptor)
- CCDC181 (coiled-coil domain containing 181)
- COL4A3 (collagen type IV alpha 3 chain)
- DBI (diazepam binding inhibitor, acyl-CoA binding protein)
- DDR1 (discoidin domain receptor tyrosine kinase 1)
- DRAM1 (DNA damage regulated autophagy modulator 1)
- EHD1 (EH domain containing 1)
- FUBP1 (far upstream element binding protein 1)
- FZR1 (fizzy and cell division cycle 20 related 1)
- GATA3 (GATA binding protein 3)
- GOLGA1 (golgin A1)
- NRL (neural retina leucine zipper)
- OLFML2B (olfactomedin like 2B)
- PRKAR1A (protein kinase cAMP-dependent type I regulatory subunit alpha)
- PTPN21 (protein tyrosine phosphatase non-receptor type 21)
- RAD9A (RAD9 checkpoint clamp component A)
- RB1 (RB transcriptional corepressor 1)
- RPA1 (replication protein A1)
- RPP38 (ribonuclease P/MRP subunit p38)
- RREB1 (ras responsive element binding protein 1)
- SEC23A (SEC23 homolog A, COPII component)
- TOP2A (DNA topoisomerase II alpha)
- VPS26C (VPS26 endosomal protein sorting factor C)
- ZNF821 (zinc finger protein 821)
- ZNF83 (zinc finger protein 83)
- ZNF862 (zinc finger protein 862)
